# Spen Regulates Chromosome Inactivation GSE131784 1

Organism: Mus musculus
Source: Enrichr library RNAseq Automatic GEO Signatures Mouse
Set type: genes differentially expressed between conditions of a GEO RNA-seq study

Up-regulated or higher (250):
Ddb2, Jazf1, Ddias, Gja1, Ccnt2, Phaf1, Plekha1, Tmem263, Tbc1d23, Tktl1, Gm21092, Plaa, Alg13, G3bp2, Ugcg, Ulk1, Cdk8, Sypl1, Syap1, Bclaf3, Lgals8, Mob3c, Zfp958, Birc2, Rbbp7,
Scai, Adamtsl5, Dtl, Rdh10, Glb1l, Ppp4r3b, Stard4, Gprc5a, Tmem191, Hccs, Klf8, Cfl2, Rai14, Cdkn2b, Kazn, Dmtf1, Rbm26, GM21967, Gk, Poglut1, Nemp1, Trpm7, Cphx1, Zfp1007, Siglecg,
Ublcp1, Zfp808, Impact, Sun1, Pla2g4c, Plbd1, Lats2, Naa11, Srr, Zup1, 1500009L16Rik, Zfp692, Abca8b, Polq, Slc9a8, Gm14391, Leprotl1, Zc3h11a, Uchl4, Gm9085, Cfap43, Reep1, C87977, Frmd4b, Hmga2,
Atp13a3, Gm12191, Gm6871, Thra, 4930522L14Rik, Grk4, Lrp2, Amot, Obox6, Frrs1, Tbc1d15, Zc3h7a, Traf5, Gm6882, Nat8f2, Zfp947, Zfp770, Kif4, Cdc27, Eif5, Crem, Tmem45b, Phf6, 2210418O10Rik, Dhtkd1,
Ryr2, Gm21769, BC005537, Esco2, Gm17655, Ifit1bl2, Cops2, Trim38, Cul1, Trim43a, Camk2d, Mutyh, Acsl4, Snx16, Gpbp1, Mss51, Slfn9, Them4, S1pr1, Fam219a, Meikin, Gata6, Xkr6, Zfp367, Gm42669,
4933427I04Rik, Zfp820, Zfr, Fem1c, Stag2, Flvcr2, Rragd, Gpkow, Gm44845, Rad54b, Pip4p2, Sos2, Gm8113, Atrx, Nabp1, Pola1, Gulo, Herc4, Nopchap1, 2610021A01Rik, Enah, Zfp998, Hells, Otog, Cul4b,
Lpxn, Pramel60, GM21750, Vps50, Gm43540, Tat, Rgn, Gm20939, Psrc1, Cul5, Ddit4l, Peli1, Pramel61, Mfap1b, Prpsap2, Timd2, AI481877, Nin, Terb2, Slc10a6, Flvcr1, Srpk2, Spic, Scd1, Ptges,
Dusp10, Casd1, Tmem72, Hprt1, Thoc2, Tpcn2, Pramel5, Depdc7, Cdk6, Prkx, Etfrf1, Morc3, Gm42785, Plxnb2, Kif1b, Gabpa, Fancb, Rmi1, Ogt, Gpr137b, Gclm, Sycp3, Clock, Synpo2l, Smim13,
Slc5a6, Zfp617, Mapk1ip1, Chm, Kdm5d, Xpo1, Cish, Otud6b, Mtf2, C330018D20Rik, Snhg11, Nlrp4c, G430049J08Rik, Gna15, Slf2, Mier3, Rnase4, Cmah, Chek1, Haus2, Zfp950, Zmym6, Sgo1, Mthfsd, Mtap,
Fbxo3, Rnf13, Haus3, Zfp995, Abcc8, Gm6483, Skp2, Gm17131, Tet2, Acbd5, Napb, Morc2a, Chek2, Tmem41b, Tmem178b, AC182748.3, Gm45038, Aoc2, Mboat1, Zfp148, Tagap1, Gm6478, Zfp677, Tmem181b-ps, Angptl3

Down-regulated or lower (250):
Gm10775, Myo1a, Tpi1, Basp1, S1pr5, Olig1, Chst5, Sack1a, Dusp22, Serpinb6c, Tmem218, Sri, Gstk1, Aldh3b2, Zfp703, Lasp1, Zfp41, Gsdmc2, Rasl10a, Ppl, Reep5, Cry2, Soat1, Smarcb1, Csrnp1,
Fchsd2, Tmem150b, Tmem237, Mfsd6, Entpd1, Ptpra, Kif1c, Slc29a1, Prss32, Abhd14b, Ptgr1, Klf7, Gm2a, Gm45062, Fgfrl1, Sccpdh, Gstm5, Spata6, Cdc42ep1, Actb, Rpl28-ps3, Mknk2, Cmklr1, Plekhb1, Vav3,
Dpep1, Hspb1, Trp53i11, Pgc, Myl9, Inf2, Trpv5, Synrg, Plpp2, Cotl1, Trib3, Tspan33, Tead3, Cited2, Ptms, Acot3, Plac1, Pxn, Ptprk, Hal, Mt1, Slc44a4, Hpcal1, Myl12a, Rhox6,
Sun2, Tacstd2, Igsf8, Bcat2, Phf19, Gjb3, Dmkn, Rsu1, Tmcc3, Blvra, Htra1, Pja1, Mustn1, Rab11fip5, Dstn, Smpd2, Gm44429, L1cam, Gsta1, Sall3, Pea15a, Ercc1, Phactr1, Entpd5, Sack1f,
Ldha, Plch2, Cblc, Igsf5, Shisa5, Ift46, Maoa, Marchf2, BC048679, Slc7a8, Hbegf, Fbln1, Lmna, Acaa1b, Clgn, Scrn1, Tmem8b, Rgs19, Fsd2, Capzb, P4ha2, Phlda2, Adam23, Bcor, Cbs,
Prr5, Zc4h2, Ldlrap1, Rgs3, Cfl1, Gm15710, Gm9761, Rhox4a2, Rab3ip, Tinagl1, Cnot12, Myd88, Pla2g10, Vps36, Dusp9, F3, Elf5, S100a16, Scnn1g, Metrnl, Tmem116, 2310022B05Rik, Slc43a2, Cphx1, Gyg1,
Pitpna, Bcar1, Ankrd13d, Pdgfa, Chd3, Tmem86a, Gm9266, Rab8b, Slc22a4, Cables1, Efnb1, Sh3gl3, Nfil3, Narf, Tgm1, Hsd3b1, Ppp1r13l, Prex1, Timd5, Vwa5a, Gbp3, Capg, Lif, Rac3, Klf11,
Qsox1, Actg1, Tspan1, Txnip, Slc22a5, Frzb, Psap, Ndrg1, Speer4c1, Kyat1, BC051665, Sytl3, Dtnbp1, Tyro3, Tsx, Pon2, Elf3, Rgs7, Pfkl, Glipr2, Glipr1, Mdfic, Ddah2, Ankrd37, Rhoc,
Foxf2, Mt2, Slc30a1, Idh3b, BC053393, Slc40a1, Foxc1, Mov10, Socs3, Vasp, Tpm2, Fgf13, Trim29, E2f8, Snap91, Gm4222, Foxo4, Dusp1, Stard5, Krt7, Cyp1a1, Ripk4, Rhbdl2, Slc30a10, Aktip,
Dlg5, Nefl, Zfp647, Wls, Krt19, Gm5075, Nrp2, Sumo3, Babam2, Npr2, Ccng2, Gpr20, Efna1, Osbpl5, Lxn, Rab15, Ptprj, Klk7, Adamts8, Fam43a, Ets2, Rab25, Mgll, Fthl17a, Nherf1

Study: GSE131784
